# CPC005 MCF7 24H-rhodomyrtoxin b-10.0

Organism: Homo sapiens
Source: Enrichr library LINCS L1000 Chem Pert
Set type: genes differentially expressed after treatment with a drug or compound
Resource: https://clue.io/

Up-regulated or higher (79):
- AASS (aminoadipate-semialdehyde synthase)
- ACAA2 (acetyl-CoA acyltransferase 2)
- ADH5 (alcohol dehydrogenase 5 (class III), chi polypeptide)
- AKR1B1 (aldo-keto reductase family 1 member B)
- ALG12 (ALG12 alpha-1,6-mannosyltransferase)
- APOE (apolipoprotein E)
- ARID5B (AT-rich interaction domain 5B)
- ASMTL (acetylserotonin O-methyltransferase like)
- ASRGL1 (asparaginase and isoaspartyl peptidase 1)
- ATP11A (ATPase phospholipid transporting 11A)
- ATP2B1 (ATPase plasma membrane Ca2+ transporting 1)
- ATRAID (all-trans retinoic acid induced differentiation factor)
- BATF (basic leucine zipper ATF-like transcription factor)
- BTF3P11 (basic transcription factor 3 pseudogene 11)
- CA4 (carbonic anhydrase 4)
- CACNG4 (calcium voltage-gated channel auxiliary subunit gamma 4)
- CARMIL1 (capping protein regulator and myosin 1 linker 1)
- CCL25 (C-C motif chemokine ligand 25)
- CCR9 (C-C motif chemokine receptor 9)
- CDC40 (cell division cycle 40)
- CDC45 (cell division cycle 45)
- CDH3 (cadherin 3)
- CDHR1 (cadherin related family member 1)
- CEP68 (centrosomal protein 68)
- CEP76 (centrosomal protein 76)
- CLU (clusterin)
- COPZ2 (coat protein complex I subunit zeta 2)
- COX16 (cytochrome c oxidase assembly factor COX16)
- CPD (carboxypeptidase D)
- CRCP (CGRP receptor component)
- CYLD (CYLD lysine 63 deubiquitinase)
- CYP2W1 (cytochrome P450 family 2 subfamily W member 1)
- DHRS7 (dehydrogenase/reductase 7)
- DICER1 (dicer 1, ribonuclease III)
- DNMT3L (DNA methyltransferase 3 like)
- DRD2 (dopamine receptor D2)
- DSG2 (desmoglein 2)
- DYNC2LI1 (dynein cytoplasmic 2 light intermediate chain 1)
- EBNA1BP2 (EBNA1 binding protein 2)
- EDAR (ectodysplasin A receptor)
- ENSA (endosulfine alpha)
- ERLIN1 (ER lipid raft associated 1)
- ESR1 (estrogen receptor 1)
- FBXO9 (F-box protein 9)
- FOXC2 (forkhead box C2)
- GCFC2 (GC-rich sequence DNA-binding factor 2)
- GLP2R (glucagon like peptide 2 receptor)
- GNL3L (G protein nucleolar 3 like)
- GNS (glucosamine (N-acetyl)-6-sulfatase)
- GRID2 (glutamate ionotropic receptor delta type subunit 2)
- HDAC6 (histone deacetylase 6)
- HEMK1 (HemK methyltransferase 1, mitochondrial release factors N(5)-glutamine)
- HFE (homeostatic iron regulator)
- HNF4G (hepatocyte nuclear factor 4 gamma)
- HSD17B11 (hydroxysteroid 17-beta dehydrogenase 11)
- HUS1 (HUS1 checkpoint clamp component)
- ITPR1 (inositol 1,4,5-trisphosphate receptor type 1)
- JPT2 (Jupiter microtubule associated homolog 2)
- LAP3 (leucine aminopeptidase 3)
- MAIP1 (matrix AAA peptidase interacting protein 1)
- MARK1 (microtubule affinity regulating kinase 1)
- MIA2 (MIA SH3 domain ER export factor 2)
- MTCL1 (microtubule crosslinking factor 1)
- MVB12B (multivesicular body subunit 12B)
- NAXD (NAD(P)HX dehydratase)
- OSGIN1 (oxidative stress induced growth inhibitor 1)
- PAX4 (paired box 4)
- PLCE1 (phospholipase C epsilon 1)
- PRKAG2 (protein kinase AMP-activated non-catalytic subunit gamma 2)
- PTK2B (protein tyrosine kinase 2 beta)
- RAP1GAP (RAP1 GTPase activating protein)
- REEP5 (receptor accessory protein 5)
- RERE (arginine-glutamic acid dipeptide repeats)
- SH3BP5 (SH3 domain binding protein 5)
- SNCA (synuclein alpha)
- SORBS3 (sorbin and SH3 domain containing 3)
- SYNGR3 (synaptogyrin 3)
- TBC1D1 (TBC1 domain family member 1)
- UBQLN2 (ubiquilin 2)

Down-regulated or lower (45):
ACTR5, ADAM3A, ADAM5, ADCK2, ALAD, AMD1, APP, ARL1, ASB1, ASB8, ATP8B4, BAD, BCL6, CASP10, CD86, CMA1, CNOT4, COPB2, DAXX, DDX19A, DEGS1, DFFB, DPY19L2P2, DUSP3, EGFR,
FGF18, FLAD1, FLJ11292, GABBR1, GLYR1, GRK3, GTPBP4, GUCY1A2, JMJD6, KNOP1, MACF1, NOP14-AS1, PHGDH, SMC4, STAT5B, TGFBR2, TIMM17B, TOR1A, WNT6, ZDHHC6
